# systemic lupus erythematosus DOID-9074 human GSE55447 sample 1076

Organism: Homo sapiens
Source: Enrichr library Disease Perturbations from GEO
Set type: genes differentially expressed in disease samples or models against controls
Resource: http://www.ncbi.nlm.nih.gov/geo/

Up-regulated or higher (266):
A2M ABHD10 ABTB1 ACACB ACADM ACAT1 ACP2 ACP5 ADCY3 ADI1 ADIPOQ ADO AGA AHCYL2 AKAP8 AMDHD2 ANAPC13 ANKRD33 ANKRD50 ANP32E ARHGAP33 ARNT2 ARV1 ASNSD1 AURKA
BAZ2B BBS2 BOK BOP1 BPNT1 BRSK1 BTN3A3 C10orf105 C11ORF48 C17orf67 CASTOR3P CAT CCSAP CEBPG CEP44 CHD1L CHTF18 CIAPIN1 CLEC17A CLIC5 CLN5 COQ5 COX10 CPAP CPNE3
CPPED1 CSNK2A2 CTSF CUL9 CYBRD1 CYP2R1 CYP4V2 DCAF13 DDX28 DDX56 DENND2D DENND6B DHX29 DKC1 DOCK5 DOHH DPH2 DPYD EFEMP2 EMC2 ERLIN1 ERMARD EXOSC2 FARS2 FCHO2
FLI1 FN3KRP FNIP2 GALM GALNT1 GFM1 GGCX GIMAP2 GON7 GPATCH3 GSE1 GSTM2 HADH HAUS7 HENMT1 HERC2 HEXD HNRNPF HS2ST1 HS3ST1 IDE IDI1 IER3IP1 IFI27 INTS10
INTS5 INTS8 IQGAP2 IRAG2 ISCU ITIH4 IWS1 JPT1 KAT7 KCTD12 KCTD6 KIFC2 KLHDC2 KLHL24 KLHL35 KLHL6 KMT5A KPNA2 KPNA3 KRAS L1TD1 LARS1 LHPP LINC00926 LMTK2
LOC441666 LOXL3 LRP1 LRRC3 LTV1 LZTFL1 MAN2A2 MAOA MAP4K2 MAPRE2 ME1 MEG3 METTL25B MFGE8 MGMT MIPEP MIR125B2 MIR503HG MMP23B MOV10 MPPE1 MRPL34 MRPS26 MRPS27 MRPS31
MS4A4A MSTO2P MTO1 MTR NDC1 NFYC-AS1 NINL NIT2 NOD1 NOP14-AS1 NSMCE2 NUP107 NUP93 NXT2 OLFML2B OXR1 P2RY11 PAAF1 PAFAH1B3 PAM16 PAPLN PEPD PHACTR4 PIP4K2C PLXND1
POLB PPARG PPOX PPP1R16A PPP3CC PRELID3A PRKAB2 PSMD5 PTGFRN PYGB RANBP9 RAP1GAP2 RB1CC1 RHOBTB2 RNF217 RNF4 RNGTT RNPC3 RP9 RPAP1 RPP21 RTCA SACM1L SAP130 SAP30L
SARS2 SASH1 SCARB1 SCRIB SDS SEC62 SELENON SERBP1 SESN1 SFT2D3 SLC26A2 SLC29A3 SLC35B3 SLC36A1 SLC41A3 SLC49A4 SLC52A2 SLC5A6 SLCO2B1 SMPD1 SNHG11 SPIDR STAM2 STAT4 STAU2
SUGT1 SURF1 SUV39H1 TAF4 TAF6L TAPBPL TBC1D31 TBCK TEX2 THEM6 TIMM29 TLR5 TLR7 TMEM143 TMEM144 TMEM175 TMEM42 TP53INP1 TSHZ1 TSPAN14 UBLCP1 USP39 UXS1 VIPAS39 VMA22
VPS35 VPS52 WDR75 WDR77 WIPI1 ZBTB2 ZCCHC9 ZKSCAN3 ZNF185 ZNF232 ZNF260 ZNF362 ZNF442 ZNF621 ZNF839 ZNF841

Down-regulated or lower (334):
ZNF234, RNF150, CASP5, TECR, RFXAP, HLA-DQA2, FAM25C, NECAB1, AMOT, FHIP1A, ABHD17C, ADGRE3, STX18-AS1, EGLN3, RBSN, OR4C45, ALPK2, LINC00294, KMO, RASEF, HAND2, SELENOI, SLC9B1, C1orf52, PROM1,
H2AC21, DUSP14, ZNF683, DNAJC15, TMEM40, GBP4, LY6G6C, RNASE4, SIDT1, PLEK2, ATP6V1E2, RHOBTB3, MIR637, SNHG9, MED31, ANXA10, IL6, CST7, ADAM28, CD8A, TBC1D4, SNORD36C, TMEM44, TUBB2B, RNASE1,
TBL2, LINC01512, COX17, INPP4B, NRXN2, LINC01132, MED30, AKAP13, ECHDC3, OR10K2, TRMT2B, SLC5A3, ACP1, PDE7B, ST3GAL2, TBX10, B3GALT2, WNT3, VTRNA2-1, PTPN1, REM2, GAREM1, ST6GALNAC2, EPCIP-AS1, CASK,
SPP1, STAC3, SIPA1L3, EIF2AK2, SNORA5B, CENPN, RNY5, MRPL54, PUM3, IRF2BPL, LDB2, ICAM2, CWC25, KMT5C, EHD2, ANKRD37, CRLF1, DSPP, RPL23AP32, FBXW9, SLC25A31, SMAD3, CNKSR2, VNN3P, LINC01550,
SGMS2, SNORA59A, KAAG1, FNTB, DNAJC3, NKIRAS1, GZMH, RPL28, TACR1, OR52N2, ITCH, SLC37A1, AGBL4, GBP6, UTP15, FER, UCA1, EEF1AKMT1, LOC101927280, TMEM198, SLC2A5, SLC25A10, NF1, PPP2R5B, ARF6,
FFAR1, PPFIA2, ZIM3, BAHD1, DSC1, MYL5, SECTM1, ADAMTSL5, MECOM, SLC7A11, GRM2, JAM2, ERRFI1, PTPRJ, ZBP1, HMGN2P46, LTB, AADACL4, PHF10, TRPM1, FOLR3, PTPRU, PPFIA4, BEX4, STON1,
KCNJ14, HLA-DPB1, CST6, KCNQ1OT1, TRIM51, CSGALNACT2, MSX1, PDCL3, NFKBID, TNFRSF9, SNORD67, BPHL, EEF1A2, RIMS2, MYH3, RGS17, SRPRB, ZNF697, SDE2, SNORA59B, DEFB106A, ATAD2B, CRSP8P, HLA-DRB1, NME6,
NAMPT, SMA4, MTA3, KIF5C, PHLDB1, LEF1, MTMR11, SLC17A2, CCR7, HECW1, MMRN1, ACSS1, EIF2AK3, SIGIRR, BRD3, KDM4C, TMEM8B, CDA, DSG3, ETFDH, APOBEC1, STX18, FLNB, PRPF38B, H4C3,
SLC2A14, FLJ41941, DNAJC14, KHSRP, MED15, PRSS42P, LRTM1, NPTX2, PTCHD1, FUT8-AS1, TACSTD2, P4HA2, FPR2, PRR5-ARHGAP8, CASQ2, CCL5, PDCL, TESC, ZFP14, TNFSF10, HLF, RRP12, PLCD1, ZNF165, HIP1,
SH3RF2, ANKRD27, MYOZ3, XKR3, SLC2A1, PEX7, SWSAP1, SNORA14B, NSUN6, MAML3, SMCP, ZNF283, NIP7, CCDC149, RELB, ITLN2, SNORD3D, IRX3, PLK4, TMEM167A, CDH12, PGAM4, HILPDA, C12orf43, OR7C2,
METTL16, NAV1, RBBP8, SRSF8, SLC6A8, PRDM8, RRN3P2, PLAAT4, CATSPER1, MICU3, MIR26B, FAM217B, LNP1, RBKS, SEC24C, MIR450A1, PCDHGA9, CA5B, MYOM1, QPCTL, LHX2, MIR203A, TFAP2D, ZFHX2, FUS,
GALNT15, NOS1AP, GGACT, LINC00853, SAXO1, RHOXF2B, STAG1, OR5A1, OTC, FAM231A, RAB17, SLC7A5, DPYSL4, POR, SPATA19, DUBR, OARD1, ACADL, NDUFS2, IFITM1, FOXA2, NSFP1, TENT5C, TRA2A, HDX,
SCLT1, APOBEC3A, CFAP251, HYLS1, LOC102724552, RAB4A, PRF1, PALS1, NDUFA12, PPTC7, NELFA, ALDOB, RAB3A, LRP6, OR8G2P, NCOA7, YES1, RYBP, OR10K1, DLGAP4, SNORA11D, ANG, VAMP4, NEK1, HOTTIP,
HLA-DRB5, DNAAF10, GZMA, MEX3C, CYB5D1, SRGAP1, ZBTB43, DCAF5, KIAA0319

Study: GSE55447
